Silenced gene: RARRES2
Species: Homo sapiens
Database: CM4AI KOLF21J CRISPRi Gene Perturbation Atlas, Harmonizome

Up-regulated genes (194):
ABCA2, ACSM4, ADH1A, ADRB1, ALKBH5, ANKRD34A, ARF5, ARHGAP20, ARMH2, ARR3, ASB15, ASB4, BDKRB1, BSND, C11orf87, C1QTNF1, C1QTNF9B, C20orf202, C20orf204, C5orf46, CACNG3, CATSPERZ, CCDC166, CCDC92, CD27,
CD52, CDC25A, CLCNKB, CLDN34, CLEC5A, CLVS1, COL15A1, COL18A1, CRMP1, CSTA, CYP26C1, DMRT3, DMRTC1, DNAJB11, DQX1, DSC1, DUOX2, DYRK1A, EFCAB14, ELOVL3, EPOP, EPOR, EPX, ERVW-1, ESRP2,
EXO5, EXOC1L, FAM120A, FAM177B, FAM209A, FAM240A, FAM3D, FAM9B, FBLN7, FCER1G, FCMR, FGF17, FLRT3, FRMPD1, GAD1, GADL1, GALNT5, GGACT, GLYATL2, GOLGA6A, GOLGA6L4, GREM1, GSKIP, H4C15, HACL1,
HES2, HID1, HOXC4, HTR6, IFITM10, IL17REL, IL1R2, ILRUN, INHBC, INSYN1, IP6K3, IRF6, IRX5, ITPK1, JCHAIN, KCNE1, KCNK16, KIDINS220, KLB, LAMA5, LCN12, LIX1, LOC107986837, LOC124900192, LRRD1,
LRTM2, LY6G6C, MAF, MAG, MAP1LC3C, MBOAT4, MCHR1, MEF2C, MEPE, MLIP, MPP4, MRLN, MRPL34, MT1H, MUC7, MYO16, MYOM3, NAGS, NDNF, NEMP2, NEU4, NHERF2, NHLRC4, NMUR2, NPC1L1,
NR1I2, NTRK2, OLIG3, OPALIN, OR1C1, OR2A5, OR52K1, OR52N5, OR5B2, OSR2, PABPC3, PAPSS2, PCDH19, PCDHGA11, PCDHGB5, PNMA6F, PNPLA7, PTH2, PTP4A1, PTPRQ, PURB, RASEF, RASGRF1, RETNLB, RPL23A,
RPS27L, SDR16C5, SLC26A1, SLC26A9, SLC35G5, SLC5A9, SLC7A9, SLCO2B1, SMIM22, SOWAHB, SPAM1, SPATS1, STARD6, TAF9B, TAS2R10, TBCK, TBX5, TCF21, TEX13B, TGM1, THY1, TLR6, TMEM121, TNFRSF6B, TNFSF15,
TRNAU1AP, TSGA13, TSPAN14, TSPAN19, TTC22, TTLL8, TXLNB, UBE2L5, USP26, VAX2, WDR31, WFDC1, ZAN, ZC4H2, ZNF132, ZNF444, ZNF501, ZNG1A, ZSWIM8
